Gene set: Lomustine-8.75 mg/kg in Corn Oil-Rat-Liver-0.25d
Species: Rattus norvegicus
Database: Enrichr library DrugMatrix
Set type: genes differentially expressed in rat or human cells and tissues after a compound
Resource: https://ntp.niehs.nih.gov/drugmatrix/

Up-regulated or higher (358):
Ugdh, Fcgrt, Tyrobp, Fmo1, Zfand6, Rnf130, Slc25a20, Ap2m1, Fbp1, Plbd2, Rarres2, Pxmp4, Stmp1, Psmd4, Gabarap, Usf2, Spcs3, Araf, Plekhf1, Smad5, RGD1561181, Prdx1, Tff3, Dus1l, Tmem205,
Ccs, Tes, Eif4ebp1, Lamtor1, Gars1, Ncln, Mrps35, Prodh1, Oxa1l, Psmb7, Txndc15, Bzw1, Atp1b1, Fbl, Pfkfb1, Ctsh, Tpt1, Dusp3, Pitpnb, Fmo5, Eif5, Adh1c, Slc2a2, Herpud1, Mst1,
Cmpk1, Rps3a, Cd302, Cmbl, Pex14, Mtch2, Psmd12, Atp6v1h, Retreg1, Os9, Gc, Htra1, Nipsnap1, Iah1, Aldh6a1, Tollip, Sert1, Bri3, Tst, Creg1, Ikzf5, Iars1, Dio1, Rnf114, Rps15,
Txndc12, Psmb10, Coa5, Trir, Baat, Cyb5a, Cyp3a23-3a1, Sdc2, Rps10, Wbp2, Gck, Glyatl2, Sar1b, Myadm, Ndufs7, Rpl39, Cxhxorf38, Ppp1r3c, Trap1, C9h2orf69, Slc25a10, Cpq, Timm13, Sars1, Tsku,
Etfb, Dmgdh, Tars1, Pabir1, Cstb, Kmt2b, RT1-Da, Serpina3m, Cldn3, Usp2, Sccpdh, C1qc, LOC366772, Mat1a, Glul, Ctdsp1, Eif4g2, Yars1, Slco2b1, Rrbp1, Cox5a, Anpep, Apoa2, Tacr1, Pah,
Ahcy, Pigr, Sc5d, Taldo1, Rpl23, Chtopl1, Cd63, Terf2ip, Slc25a33, Mcrip2, Psat1, Cyp7a1, Itih4, Mtr, Minpp1, Prph, Slc6a13, Gch1, Gdf15, Nme3, Upb1, Dhrs1, Bap1, Hprt1, Ftcd,
Mgst1, Lars1, Trim28, Tat, Rps20, Vrk3, Ifngr1, Ppp4r3a, LOC679725, Rpl10, Sult1e1, C5l1, Nsun2, Atp6ap2, Mtss1, Ang, Ran, Il6r, Akr1a1, Eif2s1, Atp5mc2, Ubr4, Pttg1ip, C1qbp, Galnt2,
Tmem14c, Bsg, Asns, Asgr2, Thada, Pold4, Itih3, Rpl12, Stag1, Popdc2, Psma1, Dnajc3, Plg, Pon1, Slc27a2, C1qa, Nop53, Fam120a, Pnpla2, Tmem223, Gclc, Emc3, Abca8a, Cuta, Ccdc126,
Gstm1, Jagn1, Slc4a4, Cyp4b1, Psmb3, Glod5, UGT1A6, Acss2, Kdelr2, Tp53i13, Ttc1, Snapin, Zfp354a, Rab29, Hcfc1r1, Slc3a2, Nudt4, Serpina3c, Polr2i, Wdr83os, Mpp1, Hmgcr, Jtb, Tmem126a, Dazap1,
Tmem176a, Isyna1, Bach1, Timm17b, Pecr, Cavin3, Dgat2, Prelid1, Apoc1, Acsm2, Septin2, Eef1b2, Cyp1a2, Tmem150a, Slc66a2, Nit2, Btf3, Npm1, Psmd13, Fcna, Dhrs3, Rnase4, Csad, Srsf5, Hp,
Hsbp1, Retsat, Ndufb8, Aif1, Ebp, Ugt2b15, Slc14a1, Rps19, Gpat4, Selenbp1, Pxmp2, Map2k5, Psme1, Psma6, Rpl6, Pts, Nr0b2, Acox1, Cyp3a18, Psmd3, Rida, Slc25a3, Paxx, Mag, Rmdn3,
Rps11, Isoc2b, C1qb, Rad23b, Higd2a, Ehhadh, Mrps9, Lcn2, Cyp2e1, Eif2s2, Fgb, Cdo1, Copz1, Slc37a4, Marchf6, Tmem256, Pgam1, Ubxn6, Klf15, Cops9, Rraga, Eif3g, Samm50, Pkdcc, Chchd4,
Uso1, Nob1, Ppp2r1b, Ephx1, Apoa1, Abhd14b, Akr7a3, Enpp2, Ppm1a, Rnls, Tm4sf4, Aox1, Ppa1, Rpl29, Lrpap1, Eci3, Rcl1, Cope, Amacr, Mtarc2, Selenop, Acaa2, Stbd1, Gys2, Urah,
Vps29, Auh, Sdf2l1, Echs1, Proc, Adtrp, Fahd2a, Rtl8a, Khk, Polg2, Plau, Slpi, Rexo2, C4bpa, HSD3B, Cd74, Phb2, Sparc, Psmc4, Serping1, Rbbp7, Psmd2, Dsp, Acox2, Orm1,
Ibsp, Mrpl9, Lrp1, Pklr, Kdelr1, Hsd17b2, Azgp1, Smim14

Down-regulated or lower (242):
Plpp3, Cyp51, Nr1h4, Slc25a25, Pnrc1, Gne, Lrba, Kynu, F10, Pdia3, Tram1, Msmo1, Psme4, Tmed9, Pon2, Tcp1, Ak2, Plekhb1, Gsr, As3mt, Nomo1, Bckdhb, Mmp2, SULT1C1, Cdc50a,
Dusp7, Csde1, Hspe1, Optn, Ndufb5, Rbp1, Churc1, Nedd4, Grhpr, Yrdc, Vegfa, Ndufv2, Mif, Enpep, Degs1, Atp5f1a, Lhpp, Txn1, RGD1565157, Peli1, Slc25a30, Hacl1, Ldhal1, Cdc42, Slc16a1,
Mpnd, G0s2, Icam1, Mal2, Hao2, Ldha, Pgap6, Dnpep, Atp5mc3, Cept1, Cdh1, Fads1, Apoe, Cp, Rdh7, Spp2, G6pc1, Hadh, Dlc1, Cfi, Cth, Pgk1, Fbxw5, Ugp2, Otc,
Cnn3, Pcca, Acaa1b, Mgmt, Pdia4, Acadl, Cdipt, Cideb, Slc39a4, Hspa5, Tubb4b, Adnp, Clpx, Hnrnpm, Dnajc15, Acsl1, Ankrd13c, Hrg, Vps25, Decr1, Hspb3, Sumo3, Scoc, Dstn, Nt5e,
Tspan12, Fam162a, Sdf4, Avpr1a, Msrb1, Aldh3a2, Pgrmc2, Cul3, Adra2b, Hnrnpk, Adora3, Zfyve21, Amfr, Perp, Rdh11, Tmed10, Nfe2l2, Cyp2c6, Vtn, Esd, Tmed7, Cxcl12, Acsl4, LOC120101643, Gsta3,
Cpb2, Gucy1b2, Cxxc5, Ndufa5, Snrpel1, Tm9sf2, Ddc, Abcb11, Mrps12, Arhgef19, Use1, Cyp2f4, LOC685548, Arf4, Sod2, Gnb1, Comt, Cyp2a2, Pfdn5, Dars1, Gbe1, Agxt2, Depp1, Mrps7, Txnip,
Immt, Gnmt, P4hb, Ces1e, Fabp7, Nr1i2, Cisd1, Sec11a, Unc5a, Nfib, Hmga2, Acat1, Atp5pb, Dpp7, Tbca, Rbis, Havcr1, Akr1c14, Pemt, Atp5f1c, Smpd1, Bkgd, Scn4a, Gsta2, Kcna2,
Stac3, C9, Nlgn2, Pgrmc1, Tsc22d1, Cyp2c11, Rnasek, Vmp1, Crot, Ebpl, Aadac, Dpyd, Alb, Haao, Nrep, Vps51, Swi5, Rbm8a, Ccl6, Aadat, Gckr, Mrpl28, Mxd4, Cycs, Cyp2c22,
Stap2, Serpind1, Scp2, Hibadh, Erlin1, Apcs, Kank1, Psme2, Dab2ip, Nptxr, Fetub, Acly, Nsdhl, C3, Prdx4, Uckl1, Tardbp, Ei24, Ninj1, Naxd, Gstt3, Ccr5, Fth1, Acp2, C13h1orf115,
Cnppd1, Mpc1, Wdr12, Btbd1, Zfp36l1, Insig2, Acadm, Nme2, Psma5, Dpys, Cpt1a, Tgoln2, Npc2, Lamp2, Abcc6, Lcat, Fabp1
